# CPC011 HA1E 6H-triptolide-10.0

Organism: Homo sapiens
Source: Enrichr library LINCS L1000 Chem Pert
Set type: genes differentially expressed after treatment with a drug or compound
Resource: https://clue.io/

Up-regulated or higher (77):
- ALDH9A1 (aldehyde dehydrogenase 9 family member A1)
- ALDOA (aldolase, fructose-bisphosphate A)
- ALMS1 (ALMS1 centrosome and basal body associated protein)
- ANK3 (ankyrin 3)
- APOA1 (apolipoprotein A1)
- APOC4 (apolipoprotein C4)
- ASGR2 (asialoglycoprotein receptor 2)
- BABAM2 (BRISC and BRCA1 A complex member 2)
- BTG4 (BTG anti-proliferation factor 4)
- BUB1B (BUB1 mitotic checkpoint serine/threonine kinase B)
- C6orf120 (chromosome 6 open reading frame 120)
- CASP2 (caspase 2)
- CCDC92 (coiled-coil domain containing 92)
- CD164 (CD164 molecule)
- CDH6 (cadherin 6)
- CDK19 (cyclin dependent kinase 19)
- CHL1 (cell adhesion molecule L1 like)
- CIB2 (calcium and integrin binding family member 2)
- CLEC1B (C-type lectin domain family 1 member B)
- CLEC2B (C-type lectin domain family 2 member B)
- COPZ1 (coat protein complex I subunit zeta 1)
- CST7 (cystatin F)
- CUL3 (cullin 3)
- CYP1A2 (cytochrome P450 family 1 subfamily A member 2)
- DUT (deoxyuridine triphosphatase)
- EID1 (EP300 interacting inhibitor of differentiation 1)
- ELOC (elongin C)
- EPS15 (epidermal growth factor receptor pathway substrate 15)
- EPS8L2 (EPS8 signaling adaptor L2)
- FEN1 (flap structure-specific endonuclease 1)
- G6PC2 (glucose-6-phosphatase catalytic subunit 2)
- GORASP2 (golgi reassembly stacking protein 2)
- HNF4A (hepatocyte nuclear factor 4 alpha)
- HNRNPF (heterogeneous nuclear ribonucleoprotein F)
- HSPG2 (heparan sulfate proteoglycan 2)
- IGF2R (insulin like growth factor 2 receptor)
- ITGA8 (integrin subunit alpha 8)
- ITGB4 (integrin subunit beta 4)
- KIR3DL1 (killer cell immunoglobulin like receptor, three Ig domains and long cytoplasmic tail 1)
- L1CAM (L1 cell adhesion molecule)
- LAMB4 (laminin subunit beta 4)
- LINC00115 (long independently transcribed non-coding RNA 115)
- MAN2B1 (mannosidase alpha class 2B member 1)
- MTMR8 (myotubularin related protein 8)
- NOP14-AS1 (NOP14 antisense RNA 1)
- NR3C1 (nuclear receptor subfamily 3 group C member 1)
- NR3C2 (nuclear receptor subfamily 3 group C member 2)
- NR4A3 (nuclear receptor subfamily 4 group A member 3)
- NUDT7 (nudix hydrolase 7)
- NUFIP1 (nuclear FMR1 interacting protein 1)
- OLFML2B (olfactomedin like 2B)
- OPRM1 (opioid receptor mu 1)
- PHC1 (polyhomeotic homolog 1)
- PMVK (phosphomevalonate kinase)
- POLR1HASP (POLR1H antisense, pseudogene)
- PTPRF (protein tyrosine phosphatase receptor type F)
- RAB5A (RAB5A, member RAS oncogene family)
- RAP2A (RAP2A, member of RAS oncogene family)
- RNF19B (ring finger protein 19B)
- RREB1 (ras responsive element binding protein 1)
- SASH3 (SAM and SH3 domain containing 3)
- SEC22B (SEC22 homolog B, vesicle trafficking protein)
- SLC26A1 (solute carrier family 26 member 1)
- SOX11 (SRY-box transcription factor 11)
- SOX4 (SRY-box transcription factor 4)
- TANK (TRAF family member associated NFKB activator)
- TFPI (tissue factor pathway inhibitor)
- TGFB2 (transforming growth factor beta 2)
- TIPARP (TCDD inducible poly(ADP-ribose) polymerase)
- TMT1A (thiol methyltransferase 1A)
- ZNF512B (zinc finger protein 512B)
- ZNF821 (zinc finger protein 821)
- ZNF839 (zinc finger protein 839)
- ZNRF4 (zinc and ring finger 4)
- ZP2 (zona pellucida glycoprotein 2)
- ZPBP (zona pellucida binding protein)
- ZRSR2 (zinc finger CCCH-type, RNA binding motif and serine/arginine rich 2)

Down-regulated or lower (147):
AASS ABAT ABCA1 ABCA5 ABCA6 ABCC3 ABCF1 ABLIM1 ADAM22 AICDA AIPL1 AKR1B1 ALX3 AMACR AMDHD2 ANGPTL2 ANKRA2 ANKRD10 ANO10 ANXA5 AP3S2 APEH AQP1 ARHGAP12 ARID5B
ARL4D ARMC9 ARPC2 ASMT ASPN ATP2B3 ATXN7L1 AUP1 BHLHE40 BORA C11orf71 CAPNS1 CAPRIN1 CARMIL1 CASP3 CCHCR1 CCND3 CCR2 CCR9 CD24 CD28 CD3G CD4 CD6 CD63
CD84 CDC14B CHI3L1 CHIC2 CHTOP CLDN11 COIL COL10A1 COL9A2 CRBN CSF3 CTF1 CTRL CYLD CYP27B1 CYP3A43 DAG1 DAXX DDX19A DICER1 DNAJA3 DNAL4 DTNA EDEM3 EDNRB
EED EGFR ELAC1 ENPP1 ERVMER34-1 EVL FAM149B1 FAM234B FBXL12 FN1 FTCD FUBP1 GET1 GNAL GOLGA2 GPC4 HAVCR1 HLA-DRA HLA-E HNRNPAB HROB HSPA13 ICAM1 IGFBP1 JADE2
JMJD6 JPT2 KCNK5 KHDC4 KIF14 KIF5C KLF9 KLHL21 LIPA LMX1B LSM14A LYRM1 MAPKAPK2 NFIB NNT NOSIP NOTCH1 NPRL3 NRCAM NUS1P3 OGFRL1 OPLAH OXA1L PAXBP1 PPAT
PPP6R1 PSPH PTK2B RAB3GAP1 RECK RHOV SH3BP5 SLC25A14 SMNDC1 SORBS3 SOX11 STAT3 STAT5B TANC2 TASOR2 TMCO1 TMEM97 TWF2 WASHC5 XPO7 YJU2 ZNF586
